Set: Sinefungin
Species: Homo sapiens
Database: Enrichr library LINCS L1000 Chem Pert Consensus Sigs
Set type: genes differentially expressed after treatment with a drug or compound
Resource: https://maayanlab.cloud/sigcom-lincs/#/Download

Up-regulated or higher (246):
ACTA2, ADO, AGPS, AK4, AKAP12, ALDH1A1, ALOX5AP, ANP32E, ANPEP, ANXA6, AP2B1, APEX1, APOD, AQP3, AR, ASPH, ASPN, ASRGL1, ATP2C1, ATP6V1D, ATRN, AZGP1, BBOX1, BCL2A1, BCLAF1,
BID, BRD2, BTG1, C2CD5, C3, CAPG, CAST, CAV2, CCDC47, CCL2, CCL20, CCL4, CCL8, CDC42, CDH2, CEACAM6, CFAP20, CFB, CFH, CHI3L2, CHL1, CHTOP, CIAO3, CLDN8, CLEC11A,
COBL, COL5A1, COL5A2, COPS7A, CP, CRYM, CTSG, CXCL1, CXCL2, CXCL3, CXCL5, CXCL6, CXCL8, CYBRD1, DCBLD2, DDX47, DEFA4, DEFB1, DIO2, DLST, DNAJC7, DPYD, EDEM3, EDN1, EIF3A,
EIF4A3, EIF5, ELOVL2, ELP1, EREG, FAIM, FCGBP, FGF13, FHOD3, FKBP10, FOSB, FXR1, GABARAPL1, GALNT10, GAS1, GFPT2, GLUL, GNA11, GOLGA8A, GOLM1, GPM6B, GRIA1, GRIA2, GULP1, HERC5,
HERC6, HIRA, HLF, HOXB2, IFI44L, IFI6, IFIT1, IFRD2, IGF2BP3, IGSF3, IL6, ITFG1, ITM2A, KBTBD11, KDM5A, KIFAP3, KLF4, KLF6, KRAS, KRT81, LAMA2, LCN2, LIF, LMO4, LRP4,
LSG1, MAL, MAP2K5, MATR3, MCL1, MDFIC, MET, MGST3, MNDA, MT1E, MT1M, MT1X, MUC16, MXRA7, NCK1, NCOA1, NDRG2, NDUFA9, NEBL, NEFH, NETO2, NLGN4X, NME7, NMT1, NNMT,
NUAK1, NUDT11, OAS3, OGA, OPTN, OXTR, PCDH9, PCLO, PCNA, PDE4B, PDGFRL, PDZK1IP1, PI3, PIK3CA, PIP5K1A, PLAAT4, PLAT, PLK2, PLLP, PNMA8A, PON2, PPFIBP1, PPP3CA, PRKCB, PRPF3,
PRTN3, PSCA, PXMP2, PYGB, RAD23B, RARRES1, RASGRP1, RBL2, RBMX, RGCC, RGS10, RHCG, RNASE2, RPA2, RTP4, RUFY3, S100A12, S100A8, S100A9, S100P, SEPHS1, SERPINA3, SERPINB3, SERPINB4, SFPQ,
SKAP1, SLC24A3, SLC25A12, SLC4A4, SLC6A14, SLC6A15, SLPI, SNX10, SOD2, SPARC, SPARCL1, SPOCK1, SPRR3, SPTAN1, SPTBN1, SQOR, SRGN, ST6GAL1, STEAP1, SUPV3L1, SUV39H1, TAF15, TCN1, TDO2, TEAD4,
TENT5A, TFAP2C, TFPI2, TGM2, TMEM230, TMSB15A, TNFAIP3, TNFAIP6, TNIK, TPM4, TRAM1, TSPAN4, TXNL4B, UBFD1, WASL, WFDC2, XAF1, YBX3, ZBTB16, ZC3H12A, ZIC1

Down-regulated or lower (242):
TBX3, AUTS2, IFI30, MECOM, TRIB3, RP2, ISYNA1, HACL2, DNAJA3, GBE1, CYP1B1, LCP1, BMP2K, PCP4, SLC35A3, RIT1, ATP2A3, PPP2R3C, SERPINB6, EPHA3, PYCARD, ADM, LYZ, TSPAN8, TXNIP,
ADIPOQ, DHCR7, MATN2, IRF8, ACKR3, APLP2, TGFBR3, CHAC1, PRDX2, DUSP5, HOXC6, SLC30A1, FHL1, PLXND1, CYP27A1, DLC1, CCL19, HK2, MS4A1, APOC1, ZNF331, KCNE4, CD9, HAPLN1, SORL1,
JCHAIN, P4HTM, WASHC5, GATA6, PRKCH, EVI5, KCTD5, LEF1, TM7SF2, SLC12A7, TRIB2, CPT2, PCYOX1, ACAT2, IDI1, ITGB2, G0S2, HILPDA, SSBP2, GPAA1, ID3, TEK, CSK, FGFBP1, ITPKB,
SLC5A6, PSMD10, CASP6, COX7A1, NBEA, OBSL1, CARD10, PLXNA3, CST1, DUSP11, PGK1, CSF2RB, C7, FCGRT, LUM, HAGH, SNAP23, ENO3, SH3BGRL3, PRKAR2B, STC2, SYNGR2, FABP4, ADIRF, ADGRL2,
LRRC32, SNX7, ADGRE5, CLEC3B, DSP, HBD, GPR20, TGFA, RHOB, FBP1, SYNJ1, CTSH, LSP1, ACADVL, KCTD12, ATP6V0E1, ZHX2, IARS2, DHRS2, TPD52L2, SLC35E3, DDIT3, SPAG1, SQLE, TSPAN13,
FEZ1, CRK, CCNA1, CLIC5, ADGRG2, PLS1, HTR2B, BANK1, PLIN2, SH3YL1, FLG, DACH1, CRIP2, CLGN, SREK1IP1, ATP1B3, RBM26, MAB21L2, BLVRB, TENT4A, LGR5, VCAM1, ADH5, NDUFS6, CDH6,
DCPH1, DUOX2, SH2B2, ARHGDIB, NUSAP1, MDK, MNAT1, TNIP1, OAT, NOTCH1, PLCXD1, CCR7, NPR3, COX17, RFTN1, RBM34, CHEK2, TGFB1, GPR183, CR2, ASCL1, RGS13, ASS1, SLC25A6, TLR4,
ECM1, QPRT, PTGIS, JPT2, PLEKHM1, PLIN1, CTSD, SWAP70, LAMA3, PDLIM4, RPS5, SEC24C, ID1, DGAT1, SLC7A5, FN1, ALCAM, FBXW12, SEMA3F, GDPD5, AIF1, STS, SC5D, ID2, WDR26,
QPCT, ATP8B1, PFKL, CD40, ABHD18, SPP1, HSPB7, UBE2G2, CD44, TMT1A, EOGT, EDNRB, SDHA, HOXC10, HMOX1, SMAD6, SLC47A1, ADH1B, PAX5, IL13RA2, LPL, OSBPL10, EPCAM, CHD7, CCN3,
VPREB3, AMIGO2, INSIG1, SOCS1, COBLL1, CD46, BST2, KCNK3, ZNF160, GGPS1, COLEC12, OTULINL, PLVAP, TIMM17B, HAND1, ITGBL1, FOXF1
